Organism: Homo sapiens
Source: Harmonizome dataset PerturbAtlas Signatures of Differentially Expressed Genes for Gene Perturbations
Set type: gene perturbation
Association: gene-gene perturbation associations by differential expression of gene A following perturbation of gene B
Measurement: gene expression by RNA-seq

Increased expression (2):
SLC15A3, MED22

Decreased expression (8):
- FSIP1 (fibrous sheath interacting protein 1)
- CEP95 (centrosomal protein 95)
- KIF26B (kinesin family member 26B)
- EFCAB13 (EF-hand calcium binding domain 13)
- FN1 (fibronectin 1)
- INSYN2A (inhibitory synaptic factor 2A)
- ATP8B1 (ATPase phospholipid transporting 8B1)
- HSP90AA1 (heat shock protein 90 alpha family class A member 1)

Gene list: Perturb_8724_KO_NOMO1_SRP363499
KO perturbation targeting NOMO1 in HS-5 cell line (Study accession: SRP363499) (PerturbAtlas)
